# GSE226316_0_v_2_tead2_mouse

Organism: Mus musculus (genes given as human orthologs)
Source: Harmonizome dataset RummaGEO Gene Perturbation Signatures
Set type: gene perturbation
Association: gene-gene perturbation associations by differential expression of genes across RNA-seq samples from NCBI GEO
Measurement: gene expression by RNA-seq

serum rnaseq strain c57bl/6 culture method wildtype e14 cells vs 2i ko tead2 rnaseq strain c57bl/6 culture method knockout e14 cells (RummaGEO, )

Increased expression (1307):
A4GALT, AACS, AAK1, AARS1, ABCB10, ABCC5, ABCD3, ABCE1, ABCG4, ABHD2, ABL1, ABLIM1, ABR, ACACA, ACADM, ACADS, ACLY, ACO2, ACOT9, ACOX3, ACP3, ACSF2, ACSL1, ACSL3, ACTN1,
ACVR1, ADAM10, ADAM15, ADAM9, ADD1, ADGRA3, ADGRE5, ADGRG1, ADNP, AFF1, AFF4, AGFG1, AGK, AGO2, AGPAT1, AGPAT5, AGRN, AGTPBP1, AHCTF1, AHNAK, AKAP12, ALDH1L1, ALG12, ALG13, ALG6,
ALPL, AMMECR1L, AMT, ANAPC1, ANKFY1, ANKH, ANKHD1, ANKIB1, ANKRD17, ANKRD28, ANKRD35, ANKRD44, ANLN, ANO6, ANXA4, AP1G1, AP1M1, AP3B1, AP3M2, APC, APCDD1, APOBR, APPL1, AQP3, ARB2A,
ARC, ARF3, ARF6, ARFGEF1, ARHGAP17, ARHGAP21, ARHGAP42, ARHGAP5, ARHGEF10L, ARHGEF12, ARHGEF18, ARID1B, ARID4A, ARIH2, ARL15, ARMCX5, ARPC1B, ARRDC2, ARRDC5, ARVCF, ASAH1, ASAP1, ASH1L, ASNS, ATAD2,
ATAD2B, ATAT1, ATF7, ATG4C, ATMIN, ATN1, ATP11A, ATP11C, ATP13A3, ATP1B1, ATP2A2, ATP2A3, ATP2B1, ATP2B4, ATP6AP2, ATP6V1A, ATP6V1B2, ATP7B, ATP8B2, ATRN, ATRX, ATXN7, AURKC, B3GNT5, B4GALT5,
BAG3, BAHD1, BAK1, BATF2, BAZ1B, BAZ2A, BAZ2B, BBS1, BCAT1, BCL2L14, BCLAF3, BCORL1, BDP1, BEND4, BHMT2, BICD2, BIRC6, BLTP1, BLTP2, BMI1, BMPR2, BOD1L1, BRCA1, BRD1, BRD4,
BRD7, BRD9, BRINP3, BRWD3, BTAF1, BTBD1, BTD, C11orf87, C16orf54, C1orf115, C1RL, C3orf70, C8orf34, CA13, CA5A, CA8, CAB39, CACNA1A, CACNG5, CADM4, CALD1, CALU, CAMK1, CAMK1D, CANX,
CAPN1, CAPNS1, CASK, CASP8AP2, CAST, CBFB, CBLB, CBR3, CBX4, CBX5, CCBE1, CCDC117, CCDC14, CCDC15, CCDC160, CCDC6, CCDC88A, CCDC93, CCKBR, CCPG1, CD164, CD300LB, CD37, CD38, CD55,
CD84, CD99L2, CDC5L, CDHR1, CDK19, CDK2, CDK5RAP2, CDO1, CDT1, CDYL2, CELSR1, CEMIP, CENPF, CENPU, CEP128, CEP162, CEP164, CEP170, CEP350, CEP55, CERS2, CFAP20DC, CFAP92, CFAP97, CGGBP1,
CHM, CHMP4C, CHRNA4, CIC, CIT, CKB, CKMT1B, CLDND1, CLIC4, CLOCK, CLTC, CMTM6, CMTM7, CNN3, CNOT1, CNOT6L, CNST, COBL, COG1, COG2, COG7, COL13A1, COLGALT1, COPA, COPB1,
COPB2, COPG1, COX15, COXFA4L3, CPD, CPEB4, CPSF1, CPT1A, CPVL, CREB3L2, CREBBP, CROT, CRTAP, CRYZ, CS, CSGALNACT2, CSK, CSNK1E, CSRNP2, CTDSPL2, CTH, CTNND1, CTSC, CTTN, CUL2,
CWF19L2, CYB5B, CYFIP1, CYLD, CYP4F22, CYP51A1, CYRIB, DAAM1, DACT2, DAG1, DAZAP2, DBT, DCAF10, DCBLD2, DCLRE1C, DDI2, DDR2, DDX6, DEGS1, DENND10, DENND1B, DENND2B, DENND2C, DENND4C, DEPTOR,
DERL1, DGKQ, DHX32, DHX38, DHX9, DIAPH2, DIAPH3, DLG5, DLGAP1, DLGAP3, DMD, DMRT2, DMXL1, DNA2, DNAAF5, DNAH10, DNAH8, DNAJB13, DNAJC1, DNAJC10, DNAJC16, DNAJC3, DNM2, DNMT1, DNPEP,
DOCK5, DOCK7, DOCK9, DOP1A, DPAGT1, DPP4, DSG2, DST, DSTYK, DVL3, DYNC1LI2, DYNC2H1, ECD, ECPAS, EDC4, EDEM3, EEIG1, EFCAB14, EFR3A, EHBP1, EHHADH, EIF2AK4, EIF3A, EIF4G2, ELF1,
ELF3, ELF4, ELL2, ELMOD2, ELOVL6, ELOVL7, EMC1, ENG, ENPP4, ENTREP2, EOGT, EOMES, EP300, EPB41L1, EPB41L4B, EPG5, EPHA4, EPN2, EPS15L1, ERBB3, ERBIN, ERC1, ERI1, ERICH1, ERLIN2,
ERMP1, ESCO1, ESPL1, ESRRB, ESYT1, ETNK1, ETV3, EVI5L, EXOC6B, EXT2, EYA3, FADS1, FADS2, FAF2, FAM120A, FAM120C, FAM13C, FAM161A, FAM193A, FAM20B, FAM234B, FAM53B, FAM76A, FAM81A, FAM8A1,
FAM91A1, FAN1, FANCA, FANCI, FANCM, FASN, FAT1, FBLN5, FBRS, FBRSL1, FBXL5, FBXO25, FCGRT, FCHO2, FDPS, FEM1C, FEV, FFAR2, FGFR1, FHIP1B, FKBP15, FKTN, FLII, FLNB, FLVCR2,
FMN1, FMNL3, FMR1, FN1, FNDC3B, FOXJ3, FOXO6, FRMD4A, FRMD6, FRRS1, FRRS1L, FRYL, FSD2, FTO, FUBP3, FURIN, FUT8, FYRD1, FZR1, GAB1, GABBR1, GABPA, GALNT2, GALNT6, GALNT7,
GANAB, GAPVD1, GATAD2A, GBGT1, GCA, GCAT, GCC2, GCM2, GFPT1, GGA1, GGNBP2, GIPC1, GIT2, GJB3, GKAP1, GLG1, GLI2, GLIS3, GLTP, GLYR1, GNA13, GNAL, GOLGA4, GOLGA7, GOLGB1,
GOLM1, GPATCH2, GPBP1, GPNMB, GPR107, GPR160, GPT2, GPX7, GRHL3, GRID1, GRIK3, GRK3, GRN, GRSF1, GSC, GSDMD, GSK3B, GSR, GSS, GTF3C1, GXYLT1, HADH, HAP1, HCFC1, HCFC2,
HDAC7, HEATR5A, HECTD1, HEG1, HELZ, HERPUD2, HES1, HGS, HHAT, HHEX, HIVEP2, HK1, HMGCR, HMGCS1, HOOK3, HOXA3, HOXA5, HOXB4, HOXB9, HOXC13, HOXC4, HOXD11, HOXD4, HOXD8, HS6ST1,
HSD17B7, HSDL1, HSP90AA1, HYAL1, HYOU1, ICE1, IDH1, IDI1, IFI35, IGDCC3, IGF2BP3, IKBKB, IL17RC, IL1R1, IL6R, ILDR1, IMPA2, INO80D, INPP5D, INTS1, INTS10, INTS3, INTS4, INTS6, INTS7,
IPO7, IQGAP1, IQGAP3, IRAK1, IRAK4, IRF2BPL, IRF5, IRX2, ISM2, ITFG1, ITGA5, ITGAV, ITGB3, ITGB4, ITM2B, ITPK1, ITPKA, ITPRID2, ITSN2, IWS1, JADE1, JAK1, JAK2, JAK3, JAKMIP1,
JAM2, JDP2, JOSD1, KANSL1, KAT2B, KAT6A, KAT6B, KAT7, KCNH3, KCNJ12, KCTD7, KDELR1, KDM6A, KIAA2013, KIF13A, KIF13B, KIF16B, KIF1B, KIF23, KIF3A, KIF4A, KIF5B, KIRREL1, KIT, KLF2,
KLF3, KLF4, KLF8, KLHL11, KLHL2, KMT2A, KMT2B, KMT2D, KRIT1, LACTB2, LAMC1, LAMP1, LAMP2, LAP3, LAPTM5, LARP4, LCOR, LDLR, LEPROT, LETMD1, LGALSL, LGMN, LIPE, LLGL2, LMAN1,
LMAN2L, LNPEP, LNPK, LOC124904660, LONP2, LONRF1, LONRF3, LPCAT3, LPL, LRBA, LRCH1, LRIG1, LRIG2, LRIG3, LRP11, LRPAP1, LRRC34, LRRC66, LRRC75A, LRRCC1, LUZP1, LXN, LY75, LYN, LYPLA1,
LYST, M1AP, MACF1, MACROH2A2, MAGED1, MAGI3, MAML1, MAN2A1, MAN2A2, MAN2B1, MAP2K7, MAP3K1, MAP4, MAP4K1, MAP6D1, MAST2, MAST3, MAVS, MBTPS1, MCF2, MCPH1, MCUR1, MDFIC, ME1, MED12L,
MED13, MED15, MED26, MEIS2, MESD, MEX3B, MFGE8, MFN1, MGAT5, MIA2, MIEF1, MIER3, MINDY1, MIP, MITF, MKLN1, MKS1, MLEC, MME, MMRN2, MOB1A, MOB3C, MOK, MPC1, MPHOSPH9,
MPV17L2, MPZL1, MPZL2, MRAP, MREG, MSMO1, MSN, MTARC2, MTBP, MTF1, MTF2, MTM1, MTMR11, MTMR12, MTMR2, MTMR7, MTRR, MTSS2, MTUS1, MVD, MYADM, MYH13, MYH7B, MYNN, MYO19,
MYO1A, MYO1B, MYO1E, MYO9A, MYO9B, MYOF, MYORG, N4BP1, N4BP2, NAE1, NAGA, NANOG, NAV1, NBR1, NCAM1, NCAPG2, NCF2, NCK2, NCOA6, NCOR1, NECAB1, NEMP1, NEO1, NFATC2IP, NFE2,
NFE2L1, NFE2L2, NFIB, NFIC, NFRKB, NHSL3, NID1, NID2, NIN, NIPAL3, NIPBL, NKX6-3, NNMT, NOL4L, NPAT, NPC2, NPNT, NQO1, NQO2, NR4A1, NR5A2, NRIP1, NRM, NSD3, NSDHL,
NSF, NT5DC3, NUCB1, NUP133, NUP153, NUP160, NUP214, NUP93, NUP98, NYNRIN, OCRL, OFD1, OGFOD1, OPLAH, OS9, OSBPL11, OSBPL7, OSBPL8, OSBPL9, OSM, OSTF1, OSTM1, OTUD4, OTX1, P3H1,
PACSIN2, PADI4, PAG1, PAK2, PAK4, PALLD, PARM1, PATL1, PATZ1, PAXIP1, PCDH19, PCDHGC3, PCED1B, PCF11, PCM1, PCSK1, PCSK6, PCYT1A, PDCD6IP, PDE8A, PDIA5, PDLIM5, PDPR, PDS5B, PECAM1,
PELI1, PELI2, PGAP3, PGM1, PHACTR2, PHACTR4, PHAF1, PHF20, PHOSPHO1, PHYH, PIAS2, PIBF1, PIGS, PIK3C2A, PIK3R1, PIK3R4, PIP4K2A, PIP4K2C, PIP5K1B, PKMYT1, PKN1, PLA1A, PLAGL1, PLCB3, PLCE1,
PLD1, PLD3, PLEKHA2, PLEKHB2, PLEKHG1, PLEKHG3, PLEKHH1, PLEKHM2, PLIN3, PLOD1, PLPP3, PLXNA2, PLXNB2, PMEPA1, PNPLA3, POF1B, POLR2A, POMK, POMT2, PON3, PPIC, PPP1R12A, PPP2R2C, PPP2R5E, PRC1,
PRDM10, PRDM14, PRDM2, PRDX3, PREP, PRICKLE2, PRICKLE3, PRKAA1, PRKAA2, PRKAR2A, PRKCI, PRMT9, PROS1, PRPSAP2, PRR12, PRR13, PRRC2C, PRUNE1, PSAP, PTBP3, PTER, PTGFRN, PTGR3, PTPN6, PTPRZ1,
PUM1, QKI, QRICH1, QSOX1, QSOX2, RAB10, RAB11FIP1, RAB12, RAB3A, RAB5B, RAC2, RACGAP1, RAD21, RAD54L2, RAF1, RAI14, RALB, RANBP10, RANBP2, RAPGEF2, RAPGEF3, RAPGEF6, RARB, RASA1, RB1CC1,
RBBP5, RBBP8, RBFOX2, RBL1, RBM20, RBM26, RCN1, RCOR3, RDX, REEP1, RELCH, RELL1, REV3L, RFK, RFWD3, RFX2, RFX7, RHOA, RIF1, RNF111, RNF13, RNF144B, RNF168, RNF182, RNF19B,
RNF2, RNF213, RNF31, RNF4, ROCK1, ROR2, RPAP3, RPGRIP1L, RPS6KA1, RREB1, RRM1, RRM2B, RSPRY1, RSRC1, RTN4, RTN4RL1, RTTN, RUFY2, RUNDC3A, RYR2, SACK1B, SAP130, SASS6, SATB2, SBF1,
SC5D, SCAF11, SCAF8, SCAMP2, SCN3A, SCPEP1, SCRIB, SDR39U1, SEC14L1, SEC23A, SEC24B, SECISBP2L, SEL1L, SEMA6C, SENP1, SEPTIN10, SEPTIN9, SESN1, SETD2, SFPQ, SFRP1, SFSWAP, SFXN3, SGO2, SGPL1,
SH3BP1, SH3GL2, SH3RF1, SH3TC1, SHISA5, SHISA8, SHOC1, SHOC2, SHROOM3, SIAE, SIAH2, SIK2, SIRPA, SLAIN2, SLC10A7, SLC15A1, SLC16A9, SLC1A5, SLC25A13, SLC25A20, SLC25A30, SLC30A10, SLC37A2, SLC38A10, SLC38A7,
SLC39A11, SLC39A4, SLC41A1, SLC43A3, SLC44A1, SLC45A3, SLC48A1, SLC4A8, SLC51A, SLC5A9, SLC66A3, SLC6A6, SLC6A8, SLC71A1, SLC71A2, SLC7A1, SLC8B1, SLC9A1, SLCO4C1, SLF2, SLK, SLMAP, SMAD1, SMAD4, SMARCA4,
SMARCA5, SMC1A, SMC5, SMG1, SMTNL2, SMUG1, SNAP91, SNCG, SNRNP200, SNX13, SNX14, SNX2, SNX20, SNX4, SNX9, SOBP, SON, SORL1, SP2, SP3, SPARC, SPATA6, SPECC1L, SPIC, SPINDOC,
SPTAN1, SPTBN1, SQLE, SRC, SREBF2, SRP72, SRRM1, SS18, SSH1, ST3GAL2, ST3GAL4, STAM2, STAT2, STAT3, STK35, STK36, STK4, STRN3, SUCO, SUPT20H, SUSD1, SUSD2, SUZ12, SYAP1, SYCP1,
SYCP2L, SYNE1, SYNE2, SYNJ1, TAC3, TADA3, TAF1, TAF2, TAMALIN, TAOK1, TAPBP, TAT, TBC1D12, TBC1D19, TBC1D31, TBC1D8, TBX3, TCF12, TCF25, TCOF1, TDRP, TEAD1, TEAD4, TECR, TENM3,
TENT2, TENT4B, TERF2, TET2, TEX2, TFCP2L1, THOC2, TICRR, TIGAR, TIRAP, TJP1, TLCD5, TLE5, TLL1, TLN1, TLNRD1, TM7SF2, TMC7, TMED4, TMEM106A, TMEM117, TMEM135, TMEM181, TMEM184B, TMEM192,
TMEM218, TMEM229B, TMEM231, TMEM245, TMEM39A, TMEM43, TMEM65, TMEM8B, TMF1, TMOD3, TMTC3, TMX1, TMX2, TNFRSF13B, TNFRSF21, TNK2, TNKS, TNPO1, TNRC18, TNS1, TOB1, TOB2, TOGARAM1, TOM1L2, TONSL,
TOR1AIP1, TPR, TPRN, TRAF3IP2, TRAK2, TRIM16, TRIM24, TRIM26, TRIM35, TRIM6, TRIM8, TRIML1, TRIML2, TRIP11, TRIP12, TRPM1, TRPS1, TRRAP, TSC2, TSC22D4, TSGA10, TSHZ3, TTC17, TTC28, TTC39B,
TTL, TTLL10, TTLL3, TTLL6, TUBGCP3, TUBGCP4, TULP2, TUNAR, TUSC3, TWF1, UBA1, UBA6, UBAP2, UBR1, UBR3, UBR4, UBXN2A, UFL1, UGDH, UGGT1, ULK1, UPF1, USP10, USP19, USP24,
USP33, USP34, USP37, USP4, USP45, USP46, USP48, USP54, USP9X, UXS1, VAC14, VASH1, VAX2, VCL, VPS13D, VPS35, VPS35L, VPS37A, VPS4A, VPS54, VRK2, WASHC2C, WASHC5, WDFY3, WDR44,
WDR59, WDR62, WDR76, WDR91, WDTC1, WFS1, WHAMM, WIPF2, WNK1, WWC2, WWP2, WWTR1, XAF1, XPNPEP3, XPO6, XRN1, XRN2, XYLB, YLPM1, ZBED4, ZBTB10, ZBTB11, ZBTB38, ZBTB39, ZBTB44,
ZBTB7A, ZBTB7B, ZC3H13, ZC3H18, ZC3H3, ZC3H7B, ZC3HAV1, ZC3HAV1L, ZDHHC2, ZDHHC7, ZEB1, ZFHX2, ZFPM1, ZFR, ZMIZ1, ZMYM3, ZMYM4, ZNF148, ZNF282, ZNF382, ZNF516, ZNF536, ZNF592, ZNF654, ZNF7,
ZNF704, ZNF800, ZNF827, ZSCAN2, ZYG11A, ZYG11B, ZZZ3

Decreased expression (1066):
CDH9, EEF1B2, SDF2, DSTN, RGL2, MAD2L1, TXN, GJA1, CENPP, SLX1A, FOXI3, SYT11, KCNH8, MRPL50, YPEL3, CHST1, ENPP3, FBXL18, ACP1, RABGGTB, TMEM132A, ELOVL4, PTCH2, RPS13, C1orf226,
ABCG2, GSTCD, NLRC4, COX17, OTUD5, UBE2B, CENPW, ACAP3, PCSK1N, MS4A14, ZNF688, LAPTM4A, TMEM126B, GABRA4, RPL10, HS6ST2, SPNS1, COX6C, EXOG, ICOSLG, RASSF3, BCL6B, CCNJ, ATCAY, HYPK,
EPCAM, THUMPD2, SWI5, BTF3, PSME1, FAHD1, RPS25, RPS27A, PNPO, MTA3, PRPS2, FRAT2, YEATS4, CCDC112, ANKRD37, MAP7D3, RPL13A, SMARCA1, PRDX1, COMMD1, COX7C, UQCRQ, RSL24D1, DNAJB5, ADH5,
PLIN4, JPH4, MRPS33, MRPL35, MEX3C, PLXNA3, RRBP1, SEMA6B, CCDC85B, RPL21, FREM2, GPX2, DRC8, COL2A1, SLC2A1, NACA, FAM185A, FGF20, NEUROG3, CXXC4, ADK, CLDN7, CDK5RAP3, POMP, COX7A2L,
ATP5ME, CENPA, WIZ, EGFL7, WIPI2, TSACC, NAPRT, SDHC, OAZ1, ABHD14A, GMPS, POU3F1, VEGFD, PTRH2, STARD7, BHLHE23, DDX1, LDB2, IGFBP4, EIF5A, CDKN1C, BCL2L11, CCNB2, NDUFB3, TTC16,
H3-3A, CRMP1, UQCRH, ZSWIM4, PGAM1, ZNF532, CCDC163, PSME2, TTC21B, RRP1, RPS8, STK17B, CACNG7, ZNF35, RAP2B, DBN1, TSPAN4, ZNF746, PEBP1, SYT13, TSPOAP1, AMIGO2, ARRDC1, TBCA, GIPR,
PRODH, RPL22, MCL1, CFAP144, RBBP9, COX8A, UTP25, PFDN6, VWA2, DUSP6, ASPG, NT5DC2, FERMT1, ARHGEF25, UQCC2, USP39, CGN, SPEG, PTDSS2, KIF5C, ATP5F1C, MBOAT2, CRIP1, MAPK11, MRC2,
ADAMTS6, PROM2, FGFRL1, RPS28, CDH3, MND1, AASS, SNCA, NDUFB10, EFNB2, EIF1AX, PIP5KL1, RBBP8NL, CIB2, ISG20L2, CLNS1A, PCNP, NR2F6, MCTP2, CAMKV, TMEM121, CEBPZ, GIN1, ANKRD34A, SMIM10L2A,
IPO13, GTF2H3, CBLN4, NTAN1, RPL3, DDR1, PGAP4, DIO2, SMO, STBD1, PEDS1, MDFI, ZFP36L2, RNF5, MTO1, CHCHD7, ERLN, SLC25A5, RAMP2, APOO, RPL39, MRPS9, TMEM74B, PRSS50, RFC4,
TRIM71, RPL35A, TCF15, PDGFD, GPSM3, DUSP22, PAK3, ARHGAP22, NDUFB11, RPS14, PFDN2, RPL36A, VWA1, CCDC116, AEN, GAP43, PKP2, SNX8, USP36, TSLIG1, FAM193B, CEBPZOS, PDPN, SRSF7, THBS3,
PCSK4, TNNT1, HNRNPLL, NDUFAF7, INAVA, MAP7D2, HSPE1, SLC26A5, KLHL21, ABCC8, TRIP6, MACO1, MCTS1, MIER2, STX6, IGSF23, FAM162A, RPS11, ZNF608, YPEL1, CACNA1B, PIN4, DPYSL3, TMOD2, TMEM100,
DGKI, SEM1, ARL4C, PLXNB1, C8orf58, STON2, HIRA, ENO4, TRAPPC13, RGS10, BICDL2, UBE2V1, GNL3, MYRF, KHK, SLC1A3, DDX41, EEF1G, RAB34, SMCO4, BANF1, MED4, YTHDF1, VSNL1, VASH2,
CISD2, MEX3D, LEF1, TMEM150A, FUNDC2, HJV, PLXDC2, SIVA1, PSMB8, UQCR11, MLF1, SAE1, L1CAM, HIGD1A, NDUFA1, DLK1, JPH1, MICOS13, ZNF473, BEND3, RPS2, NTMT1, GNAT2, GNG2, CROCC2,
CHMP3, TRIM59, DRG1, PPP1R14A, HIP1R, TMEM145, JAG2, NCAN, CTDSPL, PCLAF, ALDOA, LYZL4, PEX6, RPL14, RPS24, IMP3, PCED1A, RPA3, RPL37A, SULT6B1, PCYOX1L, MRPS17, ZMAT4, PLPP2, CPSF4L,
AK6, MPP3, TRPM2, STK10, BST2, LGI1, IGSF9, INSYN2B, RPL24, ACAD8, TMEM54, RTRAF, SPOP, COXFA4, GRM6, IER3IP1, DDT, MTFR1L, LSM5, LRRC1, BZW2, PSMB5, RAMP3, ARMCX6, MRPS18A,
CHCHD6, LIMD2, TPD52L2, RPL27A, NANP, NDUFB2, SLC27A2, RPL38, BMAL2, GRHL2, SHB, CDCA4, POLR3K, ZNF346, H3C1, TMA7, PODXL, ADPRS, ZDHHC6, PANK4, CA4, MCEE, TIMM9, NDUFA7, PIGM,
RPL22L1, GLI1, NTPCR, RPSA, AMDHD1, RPS27L, MYCN, POLR1A, MAGEL2, FAM171B, SYT5, MAPRE2, CEND1, METTL18, MRPL47, PIK3R5, ARAP3, RHBDD3, TMEM74, VAPB, GADD45G, PLCXD1, PARL, GRAMD2B, MCTS2,
ARHGAP29, LSM8, CCT4, PPP2R2D, POMGNT2, RNF145, MIF, RPLP0, RACK1, GTF2H5, TRPT1, COL18A1, RPL26, XPO7, GNG8, CGRRF1, C1orf198, SFRP2, NHEJ1, CLSTN3, OR4E2, EFCAB7, PIM2, OTULINL, GTPBP10,
BBS12, C9orf85, SOX4, COPS5, ATOX1, PECR, CGNL1, SYNGAP1, RPS23, NFASC, RIOK3, BDH2, PSMB7, GLRX3, PDZD4, FAM131B, ZRANB1, CD79A, RCN3, MRPL15, DNMT3B, CCT7, MLKL, PAIP2B, PDK1,
FZD7, CLDN6, ZCCHC3, TIAL1, CCDC40, CC2D1B, DDX25, FANCF, CACNA1G, ACTN3, HES6, SNAI3, ENOX1, POLR2K, SELENOP, RNF113A, TNFSF11, EIF4E, SLC23A2, RPS9, KCNK13, SNTA1, SLIRP, GNA14, LRP2,
RPS29, ROR1, LYSET, SPRED1, DUSP26, FNDC4, GGCT, ADCY1, RPL30, OXR1, PRSS36, CIRBP, IRF1, FXYD7, FBXO34, ZNF512B, SULT4A1, ASDURF, MECR, CCL27, PSMB10, NDUFA2, ARL6IP5, SINHCAF, JADE2,
SERBP1, DUS4L, RELT, WSB2, ILKAP, AP1M2, OSER1, SNRPD3, GABRA3, DUT, JAKMIP2, CTNNBIP1, RSPO1, RPL9, TDRD5, SLC12A9, MRPL16, SEC61G, TCEA2, GNAZ, HMGN1, NDUFC1, SLC43A2, TMEM98, SOX12,
UTP14A, RPS4X, BLCAP, PJA1, PPA2, AK3, HNRNPF, PGK1, ILRUN, DTD1, NME4, GPX3, SOAT1, SLC16A13, RXRG, SLC7A7, METTL21A, ASPHD2, LYSMD2, SNRPA, KDF1, VPS29, IL20RB, MT3, ARFRP1,
DDI2, RGS2, ZNF22, HOOK2, ARMC10, INHBC, ARRB1, FBXO32, VAT1L, FAM120B, MFSD6L, TTC32, MEMO1, C2orf68, SYNPO2, PFKL, RPL11, TSPAN33, C12orf75, RPLP2, SMS, MMADHC, CCT8, ANKZF1, POLR2H,
WSCD1, NABP2, NDUFS6, ITGB8, ILDR2, SHANK3, TRO, TMEM88, ARHGDIG, NELFB, PITPNM1, TFAP4, RASD2, RPL36, MAFK, RPL12, GDF1, DIPK1B, TCFL5, RPL27, ELAVL3, MFAP3L, HUS1B, TMSB10, TAL1,
CRIPT, STK26, CHURC1, PLK5, TFAM, CASS4, RPL17, GSTT1, ETFBKMT, PLA2G1B, PUS7, WDR73, RAE1, ARL3, TSTD1, PDRG1, KLHL7, ATP5PF, RDM1, CCT5, HNRNPL, SLC39A14, LAMTOR2, CYB5A, SNRPD2,
ASPNAT, CD276, GLO1, ZNF511, IFFO2, NKX3-1, RPS3, ZMYND19, GPC3, ELMO1, GTPBP6, RHNO1, TIMP4, NDUFAF2, NUP37, AP3S1, ADGRL2, TOMM40L, NDUFA3, METTL8, FGF19, EIF3M, PTPN14, SDHAF4, BHLHA15,
B3GNT7, RPL32, SKIL, PXDN, BCDIN3D, MORN2, GPC1, MAPK8IP1, IMPDH1, ATL2, NMRAL1, VPS25, CRYM, TPRA1, POPDC1, LOX, EIF3H, ITPRIPL1, KCNK1, OGFR, H3C13, CLDN23, TMEM229A, RTL1, HIKESHI,
RPL18, ELP6, RPL41, THAP2, RPL35, RAD51D, SEL1L3, MXRA8, SPRY4, GAPDH, CHRNA9, SPRY1, MRPS24, DPPA4, EPO, NSUN2, LIN28B, PSMG2, RNF144A, SNRPE, TRPC5OS, ATP5MG, ACADL, NIT2, SERF1B,
SPRED3, CMSS1, GEMIN6, SNRPN, NAP1L5, PCBP4, CNN2, DNPH1, EPOR, ATP4A, RMND5A, SLC16A2, NDUFV3, SKP1, UQCRFS1, EXOSC7, COX16, KAT8, MARVELD3, ST6GALNAC6, FKBP1A, SLC25A27, SULF1, GMNN, SPINK2,
BSN, RNMT, RAB31, RPS20, TFE3, NPM1, PKM, NAA20, CDK2AP1, PTK2B, CKS2, TAFA5, PRELID2, SMARCAD1, ERH, SERTAD4, RAB39B, INTS11, HSD17B14, ZNF566, NPW, CBR4, EEF1A2, RNF6, PAFAH1B3,
RPS26, FLYWCH1, TMEM258, ECM1, HMGXB4, MMP25, KGD4, CALM2, CCDC9, ATP5MF, TSPAN7, PRMT2, CELF4, GTF2A1L, COX7B, PPID, PHLDA2, TIMM8B, LYRM4, CDCA7L, PTH1R, ADISSP, ACSL5, CDADC1, AIRE,
TDG, FCF1, PRR19, TAP1, GABRA5, TMEM126A, RIDA, TIPIN, STOML1, NRSN2, NDUFA5, TUB, PRDX5, CXCL12, SPMIP4, RPL23, KAT5, ZCWPW1, NDUFAB1, NDUFA10, BOLA2B, ZNF239, AK2, PLEKHO1, AKAP19,
ISYNA1, SSBP3, NDUFB1, USF1, PTCD3, BCAT2, CTSW, GRK6, UBE2I, PYCR2, EXOSC2, ATP6V0B, CDH7, AADAT, SLC29A4, SEPHS2, NDUFS4, SUCLG1, RHEBL1, NKD2, EGFL8, WNT5A, SNRPG, CMC1, SUSD4,
PIGF, METTL23, CHST10, MAGOHB, DPP7, RPL23A, CCDC85C, VPS16, GFER, ACVR2B, PSMG3, KCNJ3, CLIP3, PLA2G10, ARHGAP45, TFPI, RFC5, SYNGR3, CSNK2A1, DNAH14, RPS15A, FGF5, STARD10, LAMTOR3, UXT,
YKT6, CTHRC1, RPS6, PNMA2, WDR70, MIX23, BNIP1, NOPCHAP1, ANTKMT, COX5B, PSMA6, YAP1, PHF7, ZBTB47, MRPL11, PRPS1, TWF2, FGFR2, DENND5B, LAMB1, DLG4, RPL4, TEFM, GLUL, UBE2K,
KIF1A, RPS19, LDHA, TXNRD2, NDUFB6, MOB2, ST6GAL2, NDUFA9, DUSP2, VRTN, CDK8, FOXO4, SERPINI1, CCDC194, SRSF3, YDJC, PWWP2B, NEDD8, GRB7, OLA1, IGFBPL1, NUP85, DPPA5, NAPSA, DNMT3L,
DUSP4, ATP5MJ, HSPBAP1, DAPK1, BASP1, RPS10, RPLP1, MGME1, ARRDC4, PCDH1, RNF44, UTP11, CDS2, SLC43A1, SESTD1, ATP5F1E, KMT5A, SMOC1, VIPR1, UBALD1, TTBK2, ZFYVE21, SAYSD1, ENTPD6, ATP5IF1,
GLOD5, AJUBA, RASSF5, RIPPLY1, CDC123, SNAP47, TRH, RPS17, MRPL33, PRKD3, RPS21, DTX3, THYN1, MKRN1, METTL16, OAZ2, MAEA, TMEM40, COX7A2, RHEB, SLC16A3, EIF3E, CRB3, GABRB3, NDUFS5,
CSNK1G2, FRA10AC1, FLYWCH2, THUMPD1, MTRES1, ENO3, BOK, CTNNAL1, LUC7L, GART, MEA1, KLK8, ENPP2, CBX1, RASD1, VGF, ANXA6, GALK1, TOMM7, EIF3J, THOC6, TPI1, TRIM2, RAVER2, RPL34,
GON7, PTK7, MICOS10, GPN1, HNRNPH2, BBIP1, GLDC, ENC1, BSPRY, PCDHGC4, DAB1, ZNF354C, NDUFV1, COL1A2, HPCA, BEX4, TOR3A, SRBD1, RNASEH2C, SUB1, AAGAB, UPP1, WDR53, PTPN1, SNED1,
CORO1A, ZNF423, CHCHD4, BEND5, HES3, MCCC2, RPL19, PFDN4, TMEM63A, CDCA5, RPS18, MRPS23, ACTR3B, FGD2, LIN28A, PDAP1, WIPF3, OSBPL5, CATIP, PCP4, TIMM21, PRDM1, ASCL2, NUDT14, ERAS,
RPL5, RPL15, SNPH, MRPL24, SOX11, INA, LAD1, PINX1, ADA, FIS1, HOPX, CDKL2, ENSA, LPCAT4, SMPDL3B, FSD1

Study: GSE226316
Link: https://rummageo.com/term-search?q=GSE226316
